# CPC002 PC3 24H-bay 11-7821-10.0

Organism: Homo sapiens
Source: Enrichr library LINCS L1000 Chem Pert
Set type: genes differentially expressed after treatment with a drug or compound
Resource: https://clue.io/

Up-regulated or higher (6):
LSM14A CTRB2 IGHM PTK2B NHLRC2 AKIRIN2-AS1

Down-regulated or lower (14):
- AHCYL2 (adenosylhomocysteinase like 2)
- FOXN1 (forkhead box N1)
- ALDOA (aldolase, fructose-bisphosphate A)
- FERMT2 (FERM domain containing kindlin 2)
- ACYP2 (acylphosphatase 2)
- ABCG1 (ATP binding cassette subfamily G member 1)
- FGF2 (fibroblast growth factor 2)
- HTR1A (5-hydroxytryptamine receptor 1A)
- ANK1 (ankyrin 1)
- WDR83OS (WD repeat domain 83 opposite strand)
- CLEC1B (C-type lectin domain family 1 member B)
- GPRASP3 (G protein-coupled receptor associated sorting protein family member 3)
- KAT8 (lysine acetyltransferase 8)
- GJB3 (gap junction protein beta 3)
